# CRCGN015_HEPG2_48H:O24

Organism: Homo sapiens
Source: Harmonizome dataset Carcinogenome Chemical Perturbation Carcinogenicity Signatures
Set type: small molecule perturbation
Association: gene-small molecule perturbation associations by differential expression of gene following small molecule perturbation
Measurement: gene expression by L1000 assay

acetamide 11.67 um perturbation at 48 h in HEPG2 (Carcinogenome)

Increased expression (12):
- LSR (lipolysis stimulated lipoprotein receptor)
- MOK (MOK protein kinase)
- SCRN1 (secernin 1)
- STX1A (syntaxin 1A)
- ARMC6 (armadillo repeat containing 6)
- CYTH3 (cytohesin 3)
- FASTKD1 (FASTK mitochondrial RNA regulator 1)
- LRCH1 (leucine rich repeats and calponin homology domain containing 1)
- AARS1 (alanyl-tRNA synthetase 1)
- POLG2 (DNA polymerase gamma 2, accessory subunit)
- DNMT3A (DNA methyltransferase 3 alpha)
- PRKAB2 (protein kinase AMP-activated non-catalytic subunit beta 2)

Decreased expression (6):
TM9SF3, MT1X, LAPTM4A, CSRP2, CXADR, XPO7
